Gene list: CPC009 A375 6H-BRD-K55844427-10.0
Species: Homo sapiens
Database: Enrichr library LINCS L1000 Chem Pert
Set type: genes differentially expressed after treatment with a drug or compound
Resource: https://clue.io/

Up-regulated or higher (58):
NPAS2 INTS9 AGER HUNK SHTN1 PMP22 PHKB ATOSB NEU2 MIIP RNF19A ARID5B EPS8 NQO2 RB1 KIRREL1 XPNPEP2 PPP2R5D NPFFR1 CD80 AURKA ALMS1 RETSAT CLCNKB UBAP2L
LOXL2 AFF1 CGA FJX1 ITCH WASHC3 TG RAB2A ZNF148 NCR1 TAF6 ABR L1CAM GFUS HUS1 AQP9 ITGA8 NPBWR2 LOC145678 CD44 ZNF10 AGPAT5 ARFGEF1 IFI44L DOCK6
C5 ALOX5AP TM4SF1 AKAP13 TBC1D1 CASP1 LOC100508797 UTP14A

Down-regulated or lower (14):
TNFRSF4, FTSJ1, JADE2, ARHGAP28, PHGDH, VIPAS39, ERLIN1, ASIC2, AMDHD2, ARHGAP25, CDHR1, APEH, CDC25B, APPBP2
